Set: COX5A
Species: Homo sapiens
Database: Harmonizome dataset LINCS L1000 CMAP CRISPR Knockout Consensus Signatures
Description: cytochrome c oxidase subunit Va. Cytochrome c oxidase (COX) is the terminal enzyme of the mitochondrial respiratory chain. It is a multi-subunit enzyme complex that couples the transfer of electrons from cytochrome c to molecular oxygen and contributes to a proton electrochemical gradient across the inner mitochondrial membrane. The complex consists of 13 mitochondrial- and nuclear-encoded subunits. The mitochondrially-encoded subunits perform the electron transfer of proton pumping activities. The functions of the nuclear-encoded subunits are unknown but they may play a role in the regulation and assembly of the complex. This gene encodes the nuclear-encoded subunit Va of the human mitochondrial respiratory chain enzyme. A pseudogene COX5AP1 has been found in chromosome 14q22. [provided by RefSeq, Jul 2008] (NCBI Entrez Gene Database, 9377)
Link: https://ncbi.nlm.nih.gov/gene/9377
Set type: gene perturbation
Association: gene-gene associations by differential expression of gene A following perturbation of gene B
Measurement: gene expression by L1000 assay

Increased expression (250):
XIC, CA2, GJA1, HSPA1A, TGFBI, SLC25A46, CXCL14, GALNT3, HSPB8, EEF1A2, S100P, MAP7, APOBEC3B, PTGER4, EXT1, PLAU, SCUBE2, IFI27, SCGB2A1, FGF13, SERPINI1, TJP2, CRABP1, ALCAM, CDKN1A,
RCAN1, DUSP3, CASP7, EDNRB, ADM, CDH1, SERINC5, VAMP1, SCGB2A2, GAL, KRT8, NOTCH1, PLK1, EIF2S3, HSPA6, CST1, TIMM9, ZBTB35, ACKR3, SLC7A5, SPINT2, PGF, RNPS1, FMOD, ITM2C,
EPCAM, ZFP36L2, SLC2A1, OLFML2A, MCAM, PLIN2, JUP, MSX1, MELK, DNAJA3, NTRK2, THBD, SCGB1D2, ANXA3, MAN2A1, MYH9, CORO1C, DUSP5, CLDN7, CHAC1, TBX3, TLE1, MNAT1, IL32, SH3YL1,
ARMCX3, FXYD3, LEF1, AQP3, BANK1, BMP2, GPM6B, VEGFA, TFPI2, WARS1, STC2, FZD5, CAV1, MIR22HG, PPIF, CALML5, CD40, ARNT2, EFHD1, HMOX1, CPE, FRZB, CLIC3, CYP26B1, GRB7,
TPBG, QPRT, AGR2, SNAI2, TRIB3, COG7, RASGRP2, SULT1C2, ZHX2, RCAN2, CXCL12, ITGA6, UPP1, KLF4, MICB, BAG3, ARMCX2, CDC20, IGFBP4, PLEKHM1, TBX2, CYBA, GADD45A, ITGB4, CCNB1,
SPOCK1, FXR1, PPBP, SELE, H2BC5, ZNF165, KRT81, ADAMTS5, HSPH1, CYB5R1, FKBP11, NXN, DIO1, DDX3X, OLFML2B, MAP4K4, IL6, AFF1, GLRX, MMP10, NPY1R, TES, HSPA2, TPD52L2, SERPINA1,
VAMP8, BAMBI, MEST, CEBPB, SLC38A1, DACT1, NUDT4, AP1M2, DNAJB1, VCL, CTSV, SP140L, DDX10, CRIP1, RRAGC, MYO1C, COL11A1, PYCARD, ENAH, ARG2, SDF2L1, SST, MMP3, KRT7, CXCL13,
PDLIM1, CCR7, PAX5, JUNB, GBP1, PRR13, ASNS, JARID2, MKNK2, LIPG, GPRC5B, ELMO1, DNAJB6, RIPK2, ELL2, RAB4A, TAC1, ESRP1, PDE2A, LXN, TRIB1, ORC1, H2AC6, DEPTOR, TPST2,
UNC45A, GPRC5A, IKZF1, SELL, MYO1D, ALDH7A1, DLX5, FA2H, ID3, LRP4, IRF1, KLF11, RHOB, GDF15, TPD52L1, FNBP1, PLXNC1, DNAJB9, MAFB, PLVAP, RHOD, MBL2, PPP1R15A, RIGI, SARS1,
AKR1B10, HSPA5, GCH1, SH3GL2, ZC3HAV1, NRCAM, TRAPPC2, ABCA12, SLC35F2, CAPN3, TTN, LMCD1, AGO2, LBH, SHC1, ATIC, DNAJA1, GPC3, HEPH, COL14A1, CDKN1C, TFRC, CAB39, TENT5C, GRAMD2B

Decreased expression (250):
RPS4Y1, KDM5D, EIF1AY, NUSAP1, PCNA, PRKAR2B, DDX3Y, ALDH3A2, RARRES1, NR2F1, VSIG4, CHI3L1, COL1A2, ALOX5AP, APMAP, ABCC3, SYBU, HOPX, MAOB, NPM3, BPIFA1, MS4A4A, PITX3, TYMS, F8,
TMEM45A, MUC4, ARID4A, PTN, CETN2, CCL20, HSD11B1, PDGFC, NUDT11, MEIS2, HMGB2, RGS1, GPM6A, TUBA1A, CP, USP9Y, SYNM, IGFBP2, IFI44L, LTBP1, NETO2, PCLAF, DUT, ALOX5, APOC1,
KLHDC8A, SPARC, MGP, CDH2, MEIS1, HAMP, ANPEP, NIPSNAP2, FAR2, DPYD, MMP7, GSAP, C3AR1, FGG, CEACAM5, CNR1, CDKN2C, DPY19L2P2, POLE2, MAOA, HLTF, ACADM, CD164, SUN1, PGC,
DHRS3, UCHL1, OAS1, LCP1, RETSAT, AKR7A2, EREG, IGFBP1, IFT81, CDC25B, ALDH3B1, LCN2, AQP9, TMEM230, GAS1, LTA4H, SCD5, PCP4, DIRAS3, UAP1, LRP12, CLDN10, WWTR1, KRT13, SEC23A,
MAB21L1, RAMP1, ELOVL2, IFT57, EPS8, CDO1, IFI44, PLBD1, NUDCD3, MSLN, KRCC1, EIF2AK2, G6PD, MOXD1, IRX5, SELENOF, NDP, TMC5, NOTCH2, CD151, NREP, TMSB15A, FLOT1, DEFB1, SLC1A3,
FBP1, KLHL23, FMO2, KIF5B, CCNA2, CD9, DAPK1, CCL4, PIPOX, TMEM231, ELK3, CYFIP1, EFHC2, C7, GAP43, ANO1, ACTA2, ABCD3, NINJ1, TMEM255A, PDZD2, COMT, SAMSN1, SERPINB3, ZBTB18,
APOC2, TSPAN4, CFI, PRDX3, ERLIN1, MYH11, FGL1, NCK1, RPIA, SOCS5, MLF1, PHYH, PALMD, SLC35G2, MCF2L, TMEM176A, CHIT1, CRNN, NNAT, PINLYP, MS4A6A, PCNX4, CYP2B6, AKT3, POLR2L,
LOXL1, CDK2AP1, SLC16A4, ME3, DZIP1, AKR1B1, TREM2, SAP30, PSPH, PTPRA, HMGB3, IPO9, SELENOP, POGLUT2, C1QB, MTMR11, SCGB1A1, COLEC12, FCGR2B, SPRR3, PPP2R3C, TBL2, CD163, FKBP10, CLEC7A,
ADORA2B, RTN3, STOM, STEAP3, PRDX4, TIA1, CHGB, MST1, PER2, MDK, CD52, DDHD2, RARRES2, DDR2, PCGF2, PPP2R5E, MSR1, GNG10, RECQL, HMGB1, RGS17, TNFSF13, DEGS1, CSRP3, PSRC1,
HP, TSPAN6, TTTY15, LZTS3, CETN3, DPYSL3, CRLF1, NINL, MAGED1, TBXAS1, ENC1, ALDH3A1, CAMK1, ELF3, KIF1B, GSTA4, NCAM1, RACGAP1, IMPA1, IFT52, VAMP5, EIF4A3, TLK2, GET1, DDX11
